Gene set: CPC013 VCAP 24H-st012030-10.0
Species: Homo sapiens
Database: Enrichr library LINCS L1000 Chem Pert
Set type: genes differentially expressed after treatment with a drug or compound
Resource: https://clue.io/

Up-regulated or higher (59):
- ABCC3 (ATP binding cassette subfamily C member 3)
- ACO2 (aconitase 2)
- ADGRB3 (adhesion G protein-coupled receptor B3)
- AKT1 (AKT serine/threonine kinase 1)
- AKT3 (AKT serine/threonine kinase 3)
- AMZ2 (archaelysin family metallopeptidase 2)
- ARRB2 (arrestin beta 2)
- ASMT (acetylserotonin O-methyltransferase)
- ATAT1 (alpha tubulin acetyltransferase 1)
- ATP6V0E1 (ATPase H+ transporting V0 subunit e1)
- ATP9A (ATPase phospholipid transporting 9A)
- ATRX (ATRX chromatin remodeler)
- ATXN7L1 (ataxin 7 like 1)
- AZI2 (5-azacytidine induced 2)
- BABAM2 (BRISC and BRCA1 A complex member 2)
- BMP2K (BMP2 inducible kinase)
- BTC (betacellulin)
- C14orf93 (chromosome 14 open reading frame 93)
- C2orf72 (chromosome 2 open reading frame 72)
- C6orf62 (chromosome 6 open reading frame 62)
- C9 (complement C9)
- CCL18 (C-C motif chemokine ligand 18)
- CCL5 (C-C motif chemokine ligand 5)
- CCNC (cyclin C)
- CD55 (CD55 molecule (Cromer blood group))
- CDC14B (cell division cycle 14B)
- CDK1 (cyclin dependent kinase 1)
- CDKN2A (cyclin dependent kinase inhibitor 2A)
- CDKN2D (cyclin dependent kinase inhibitor 2D)
- CIAO3 (cytosolic iron-sulfur assembly component 3)
- CLDN18 (claudin 18)
- CRB1 (crumbs cell polarity complex component 1)
- DDB2 (damage specific DNA binding protein 2)
- DENR (density regulated re-initiation and release factor)
- DLK2 (delta like non-canonical Notch ligand 2)
- EFCAB11 (EF-hand calcium binding domain 11)
- ELAVL4 (ELAV like RNA binding protein 4)
- EPAS1 (endothelial PAS domain protein 1)
- ESS2 (ess-2 spliceosome associated protein)
- EVA1B (eva-1 homolog B)
- GATA2 (GATA binding protein 2)
- GNRHR (gonadotropin releasing hormone receptor)
- GTF2E2 (general transcription factor IIE subunit 2)
- GYS1 (glycogen synthase 1)
- H4C4 (H4 clustered histone 4)
- HCG4 (HLA complex group 4)
- HCG4B (HLA complex group 4B)
- HEG1 (heart development protein with EGF like domains 1)
- HRH3 (histamine receptor H3)
- LINC01565 (long independently transcribed non-coding RNA 1565)
- MIR9-1HG (MIR9-1 host gene)
- MISP (mitotic spindle positioning)
- NMT1 (N-myristoyltransferase 1)
- PTK2B (protein tyrosine kinase 2 beta)
- RETREG2 (reticulophagy regulator family member 2)
- SCP2 (sterol carrier protein 2)
- TP53 (tumor protein p53)
- TP53BP2 (tumor protein p53 binding protein 2)
- UTP25 (UTP25 small subunit processome component)

Down-regulated or lower (58):
AQP9, ARHGAP19, ARHGEF18, ATP2B1, ATP6V0E1, BNIP3, CACNB2, CALU, CASP1, CEP72, COCH, COQ7, CTAG2, CYP2R1, DLEC1, DTX2, ERBIN, GMNN, HNRNPA3, HTR3A, HTT, ID4, IER3IP1, IFNW1, IL22RA1,
ING1, JUN, KCNMA1, KRT16, LAMP2, LDAH, LILRB3, LPCAT4, NOX4, NPEPL1, NRXN2, NUDT2, PATJ, POU3F2, PPFIBP2, PPIA, PPP2R5D, PRDM5, PRKCI, PTPN22, RB1, REEP4, RENBP, RPA1, RREB1,
SIRT3, SRCAP, TALDO1, TBX10, TCF12, YIPF1, ZC3H7B, ZNF492
